# OKADAIC ACID

Organism: Homo sapiens
Source: PTMsigDB
Category: sites that change under a treatment, curated by PhosphoSitePlus

Proteins with sites that go up (25):
- AKT1 (AKT serine/threonine kinase 1): S473 up; T308 up; T450 up; PMID 14633703, 11701613, 15020250, 16428343, 14670178, 12228224 and 7 more
- ATM (ATM serine/threonine kinase): S1981 up; PMID 16452482, 17923702
- CASP9 (caspase 9): T125 up; PMID 16287866, 16888006
- CDK9 (cyclin dependent kinase 9): S175 up; PMID 21533037, 26178009
- CHEK1 (checkpoint kinase 1): S317 up; PMID 17015476, 20498628
- CTNNB1 (catenin beta 1): S45 up; T41 up; PMID 17996206, 19667122
- DCK (deoxycytidine kinase): S74 up; PMID 20637175, 24462681
- ESR1 (estrogen receptor 1): S118 up; PMID 15784730, 12466266
- GSK3B (glycogen synthase kinase 3 beta): S9 up; PMID 12228224, 26569399
- JUN (Jun proto-oncogene, AP-1 transcription factor subunit): S63 up; S73 up; PMID 1496019, 23720779, 9022811
- KRT18 (keratin 18): S53 up; PMID 7523419, 8522590
- KRT19 (keratin 19): S35 up; PMID 10212274, 16554440
- KRT20 (keratin 20): S13 up; PMID 16608857, 16554440
- KRT8 (keratin 8): S74 up; S432 up; PMID 16343483, 16554440
- MAPK1 (mitogen-activated protein kinase 1): T185 up; Y187 up; PMID 16155008, 20599567, 20485667
- MAPK3 (mitogen-activated protein kinase 3): T202 up; Y204 up; PMID 16155008, 20599567, 20485667
- MAPK8 (mitogen-activated protein kinase 8): T183 up; Y185 up; PMID 15020250, 19667122
- MAPT (microtubule associated protein tau): S262 up; T205 up; S235 up; S422 up; PMID 16386371, 15249677, 17971449, 20550628, 10747907; T548 up; S713 up; S721 up; PMID 10747907, 20550628, 19623258, 15249677, 17971449, 24312574
- NOS3 (nitric oxide synthase 3): S1177 up; PMID 11701613, 16428343
- PRDX1 (peroxiredoxin 1): T90 up; PMID 11986303, 26150388
- SNCA (synuclein alpha): S129 up; PMID 10617630, 21562258
- SRC (SRC proto-oncogene, non-receptor tyrosine kinase): Y419 up; PMID 20615878, 24632852
- STK24 (serine/threonine kinase 24): T190 up; PMID 25531779, 21985334
- STK38L (serine/threonine kinase 38 like): T442 up; S282 up; PMID 16314523, 15037617
- TP53 (tumor protein p53): S37 up; S46 up; PMID 16501611, 11300786, 20673369
